Organism: Homo sapiens
Source: Harmonizome dataset CM4AI KOLF21J CRISPRi Gene Perturbation Atlas
Set type: gene perturbation
Association: gene-gene perturbation associations by differential expression of gene A following perturbation of gene B
Measurement: gene expression by RNA-seq

Increased expression (450):
CBY3, SCN4A, BTN2A1, GAS2, SYVN1, TIGD7, GHDC, ENOX1, KDM4D, SNX31, PROCR, ARMC7, PROX1, EMILIN3, SEMA4A, ZYG11A, CHL1, PWWP2B, RNF135, TSC22D4, TNFAIP2, AARS2, FAM86B1, ELMOD1, HNRNPA1L2,
NOL4, TET2, NTNG2, MCEE, TRIM23, CES2, TFPI, INSC, TMOD1, RWDD2B, GNMT, DEUP1, PLAC8L1, NRP1, SCUBE2, RIMKLA, EPOR, EFHD1, ATP6V0D1, PYROXD1, DNAJC4, TSGA13, MGAM2, CRB1, BMF,
MYRF, TNNI1, CCDC63, SLC25A45, CASP7, OR2B6, SOX15, TNK1, CYB561D1, CFAP73, MBLAC1, VSTM2A, CXXC4, PDE6A, PDE6G, ALK, ARAP2, ZNF287, CFHR3, ZNF517, KLHL34, RASL10A, EGFLAM, SPOCK2, CD7,
ENPEP, DUXB, DUS3L, A4GALT, TNRC6B, RFESD, RENBP, SLC16A11, SFXN3, SMIM47, ZNF550, B3GALT2, SLC2A14, PARM1, LINC02560, ZNF792, NRROS, KHNYN, ZSCAN23, SPNS2, CRIP1, CRIP2, TTLL9, CR2, CR1,
CD68, ZNF324, SPNS1, HAUS3, IFT70B, SMIM31, MEF2B, NPSR1, BGLAP, H4C6, PEX16, GJA10, FREM3, SULT1A2, DNALI1, MANSC4, ARHGEF15, LINC02798, CRYL1, MYOCD, LOC124906010, ASB16, RAB3A, ACP7, TINCR,
DNAL4, KCND3, BHLHE41, BST1, SMTNL2, AP1G2, EPOP, MYPN, TMEM190, F8, GATA4, PARVG, C1QTNF12, MINAR1, TMEM35A, MARCHF2, GDF5, C4orf50, MLANA, STAC3, RDH5, ACSL6, CNNM1, PNLIPRP2, LTB4R2,
PDE4C, ALDOB, WASHC3, STYXL2, FAM234B, TRPC5, TRMO, HS1BP3, GRAMD2A, LMNTD1, LMNTD2, CATSPERH, APOBEC3G, NOMO2, C20orf203, C9orf43, PYCR3, DEFB131B, OAS3, SVEP1, VXN, MARCHF9, IRF7, FOSL2, H4C2,
CYP2F1, SYNJ1, LCMT2, SLC4A10, MEP1B, SLC22A10, SCAND3, DPF3, KRTDAP, ERAS, ACTRT3, PITPNM2, AGT, BRME1, GHRHR, ZAN, SLC12A1, TCF24, CASP10, FIZ1, RGS21, SASH3, EID3, PDE1B, KICS2,
RTL5, GOLGA6L4, VASH1, ACP2, STXBP2, DMBX1, KCNAB3, RNF212B, MPPED1, DPPA5, ZNF140, NOS3, MLC1, KCNJ12, NDNF, GLT6D1, GABRR1, CDH12, SMOX, CPA6, TMED6, CYP2C18, F13A1, ASIP, CCDC22,
SULT1C4, SLC51B, GREM2, OSTF1, ENKD1, MUC16, LRRC39, LRRC38, CCDC183, CELSR3, SHISA4, XG, KCNH3, ENTPD3, HESX1, OTUB2, SLITRK3, C11orf96, GRK7, ZNF546, GABRE, CPM, HELB, PIK3IP1, TRMT2A,
CABP1, KCNA6, BCL6B, PCDHGB6, RABGAP1, DCLK3, SMIM24, HOGA1, ADGRF3, FBP2, PSORS1C1, SCML1, ITLN2, ANKRD31, FAM47E, RPP40, ARL11, TSPAN31, HSPB8, SULT2B1, SPATA32, FRZB, CAMKK1, PLXNA4, HBEGF,
ITIH4, PRDM1, IL18R1, NAT1, PPFIA4, NBPF20, NR4A2, CDH22, CDH24, CTSH, ACSBG2, NAALAD2, LGALS9, CORO6, TMEM82, SUSD5, TMEM255B, SYP, LGR6, GNRHR, SLC43A2, GNAZ, NKAIN2, CNR1, YJEFN3,
GAS2L1, MEIS2, PRH1, CYP4X1, MAPT, APOA1, CHRNA4, MS4A12, NRG2, PTH2R, SLC25A28, MDGA1, ZFP36, ANKS4B, PPP1R14C, SGMS2, MROH7, FANK1, MMRN2, CCKBR, HNMT, CHST10, CNTN2, SAXO2, NABP1,
THEMIS2, METTL18, ITGB3, MAFK, VSTM4, DEF6, NFE2, SHISA3, TRIM72, REEP6, USP39, ZNG1F, CRB3, SLC18A2, TSPAN12, PRTG, TSLIG1, REXO5, MAIP1, SERHL2, ZNF844, DDX56, C14orf132, NHSL3, TOB1,
CLDN7, USP54, CAPN12, NETO2, REV1, EVL, LRMDA, STX3, PTP4A2, SPOUT1, CCBE1, ACVR2A, HAPSTR1, NTM, POU6F2, JUND, ARF4, FAM76B, CEP250, CPAP, PRKAA2, SGTB, MCCC1, CMC2, MTFMT,
NUDT16, CRELD2, VPS28, TXNDC5, PPP2R3A, PPP5C, CABLES2, ADGRB3, CACNA1B, PRMT2, PTPN9, ZNF367, PEBP1, DENND4B, SLAIN1, CLEC2D, EPB41L4A, HTR7, EIF4A2, DCPS, PXDNL, SLC38A10, FLYWCH2, TRAPPC13, DIP2A,
SNX8, ATF7IP2, NID1, KCNMB2, TMEM161B, NAP1L3, FHL2, CXCL5, LPIN2, HDAC8, ZNF431, SOX4, TAF12, RAVER2, LHFPL2, PPIA, TUFT1, TMEM140, CD44, DGKG, MAN2A2, ITPRIPL1, ZNF599, PSTPIP2, SIRPA,
SUGT1, ZNF524, TNFRSF11B, SOX11, ARHGAP20, TCL1B, MESP1, RHOD, ARHGEF6, RGS20, NFKB1, PABPN1, ZDHHC11, EPHB1, NDUFS8, YES1, TM9SF1, ARMH1, PRKRA, ABHD17A, FCHO1, MRPL58, TXNDC16, TAB3, MPHOSPH8

Decreased expression (243):
YBEY DRAM2 ATP2B4 ACAD8 MED19 HSPA12A PPWD1 BACE2 LNX2 SETD1A NEU3 CBLC CEP152 MTA2 ALAS1 PREX1 TXNRD1 POU2F2 ZNF880 DPP9 TUB MUL1 PSEN2 EPHX1 DCK
EPHB2 QTGAL SRPRA CDK2AP2 CCDC86 PIERCE1 DNAAF10 AMT YIF1B COQ8A SLCO3A1 SLC35B1 CD40 PLA2G4A B3GALNT1 ALG1L2 FTSJ1 TMEM150A BEGAIN FUZ CILP2 COQ6 ABCA7 NR3C1 R3HCC1
GPR3 CYTL1 CA12 PLCE1 GUCA1A PKNOX2 MAPK8IP1 CD83 ZNF699 XYLT2 WDR54 SAXO6 AGA LRP2BP NTF3 INF2 BICDL2 MEF2C MATK TMEM198 HTR1D RAB19 CRPPA MYO15B CFAP77
TLCD5 KRABD4 FN3K SLC71A2 MRI1 IL15 RARA NAIP MTMR14 BCKDHA PHKG1 STK16 THBS3 SDE2 PGAM1 TPRG1L DRD4 NCKIPSD RAP1GAP2 PRMT5 N4BP1 ZNF639 IKBIP SH3KBP1 ZC2HC1A
LOC124904942 SOX3 FAR1 CENPW SYNPR TZMP1 BMP2K HS6ST1 BCR TADA3 USP36 ZMAT4 EEF2KMT ARFGAP1 TAOK2 MAP3K14 POLR3H DCDC2C PI4KA BAHD1 ANP32A AGBL5 TRIQK GABRA3 ZNF614
PPIG PIP5KL1 SUSD6 RRM2 GDE1 ZNF695 OOEP SLC71A1 DBNDD2 KCNQ5 ELL POLR2J3 SLC25A24 MMD PLPBP REX1BD PEX3 NUDT6 CADM4 GAB2 VPS33B MAP1LC3A SERP2 VGLL3 DLGAP3
MGAT2 CUZD1 TMOD2 INPP5E CRYZ SRXN1 KCNQ4 SYT10 CSK CAMK2G SWSAP1 ADNP FIGNL2 ZSCAN30 TMEM62 NPFFR2 FAHD2B POLM FGF1 ZNF416 CPLX2 SPIN2A MPC1 CNTNAP3 PRX
CACNG5 TEF KITLG LIAT1 TCEAL7 TSPYL4 SNAI3 OLFML2B NUAK2 SMUG1 FOXN2 ARSB LRIG1 WDR62 ATP2C1 METAP1 GALNS RNF208 ZNF606 DDHD2 PCDH19 KAT2B GSTZ1 ADCY7 PLEKHG5
ALG12 B3GAT2 ATP9A UBOX5 TMEM263 ARHGAP31 C19orf81 ZC3H13 YEATS2 DENR RBM15 TMEM92 FSBP GNPTG DAB2 BSN ANKZF1 SFI1 MRAP2 SH3BP2 TBC1D30 RCOR2 LRRC42 SP4 MIDN
MRPL13 PSMD12 NPLOC4 H2AC12 TXLNA ATXN2L SLC25A39 SPECC1 PALS2 NPAT MICAL3 SHLD2 VDAC2 LONRF1 MAPKAPK2 GINM1 LMNB1 ODF2L

Set: RPAP3
RNA polymerase II associated protein 3. This gene encodes an RNA polymerase II-associated protein. The encoded protein may function in transcriptional regulation and may also regulate apoptosis. Alternatively spliced transcript variants have been described. [provided by RefSeq, Mar 2009] (NCBI Entrez Gene Database, 79657)
